Gene list: Deoxyandirobin
Species: Homo sapiens
Database: Enrichr library LINCS L1000 Chem Pert Consensus Sigs
Set type: genes differentially expressed after treatment with a drug or compound
Resource: https://maayanlab.cloud/sigcom-lincs/#/Download

Up-regulated or higher (249):
ABCC3, ABCD3, ACD, AHCYL1, AIF1, AKR1B10, AKR1C1, AKR1C2, AKR1C3, ALDH1A3, ALDH3A1, ALOX5, AMPD3, ANXA3, APOD, AQP3, ARG1, ATOX1, ATP1A1, ATP1A2, ATP2A3, AUTS2, B4GAT1, BAG2, BAG3,
BAG6, BASP1, BCAT1, BCL6, BLM, BPI, C1R, C1S, C3, C5AR1, C7, CANX, CAV2, CCL20, CCL21, CCNA2, CCNB2, CCNF, CD99, CDCA4, CEACAM5, CEACAM6, CEACAM8, CEMIP, CENPU,
CEP57, CFB, CFD, CFH, CFI, CHL1, CHST15, CLC, CLGN, CLIP3, CP, CPA3, CPE, CPS1, CRISP3, CRK, CRLF1, CSTA, CTBP1, CXCL6, CYP1B1, CYP4F3, DBN1, DEFA4, DHCR24,
DHRS9, DIXDC1, DMAC2L, DNAJC12, DSP, EIF1AY, ELANE, ELL2, ENPP4, EPHA3, EPHB2, F3, F5, FAF2, FCGBP, FCGR3B, FERMT1, FGG, FOXF1, FOXF2, FPR1, FTO, FUT8, G0S2, G3BP1,
G6PD, GAL, GANAB, GAS2, GCLM, GGH, GLUL, GMDS, GNG11, GPATCH8, GPX2, GPX3, GREM1, GRK5, HACD3, HBB, HMGA1, HP, HSPA1A, IGFBP5, IL7R, IRS2, ITGAM, ITM2A, KDM5D,
KIF5C, KYNU, LARP1, LCN2, LGALS3BP, LPAR1, LPL, LRP4, LST1, LTF, LYN, LYPD1, LYZ, MAB21L1, MAP4K4, MAPK13, MARCKS, MARCKSL1, MAT2A, MBOAT2, MCF2L, MCM2, MCM5, MET, MGAM,
MS4A3, MSLN, MUC4, NAMPT, NBEA, NCF4, NELFB, NKX3-1, NMU, NQO1, NRN1, NSD2, ODAM, OLFM4, OXTR, PARP2, PAX6, PC, PCDH9, PCNA, PCP4, PDIA3, PDZD8, PERP, PGD,
PHC2, PI3, PLBD1, PLPP3, POU2AF1, PRDX4, PRG2, PRKAR2B, PRKCB, PTGES, PTPRN2, PTX3, RAD23B, RBPMS, REG3A, RGS17, RNASE3, ROBO1, RPIA, RPS4Y1, RRP12, S100A12, S100A7, S100A8, S100A9,
S100P, SERPINB1, SERPINB5, SERPINE2, SERPINF1, SERPING1, SLC6A14, SLC7A11, SLPI, SLURP1, SORBS1, SORD, SOX9, SPC25, SPTBN1, STC1, STC2, STEAP3, STIP1, STUB1, SYBU, TBC1D31, TBC1D9B, TCN1, TES,
TFPI, TGFBI, THBS4, THYN1, TIMM9, TIMP3, TIMP4, TPSAB1, TPSB2, TRIM16, TRIP6, TRMT5, TSPAN7, TSPAN8, TYMS, TYRP1, UAP1, UGDH, VWF, WTAP, WWOX, ZBTB16, ZC3H13, ZNF91

Down-regulated or lower (245):
ABAT, ACP5, ACSL5, ACTA1, ADAM10, AHNAK, ALCAM, AMIGO2, ANKRD11, APOBEC3G, ARMCX1, ARMCX2, ARMCX6, ASPN, ATP10D, ATP6V0D1, ATP6V1D, ATP6V1E1, BBOX1, BECN1, BGN, BICD1, BRD2, BST2, BTG3,
CALCRL, CCNL1, CCR2, CD40, CDH1, CDKN1B, CDKN2A, CEACAM1, CNN3, COBLL1, COL11A1, COL5A2, CORO1C, CREB3L2, CRYAB, CST1, CTSV, CYB5R2, CYP4B1, DDX3X, DDX60, DGKA, DIO1, DOK5, EDN1,
EFHD1, EFR3A, EGFL6, EGR2, EHD3, EIF5B, EMP1, EMX2, ENO2, EOGT, ESR1, ESRP1, EVI2A, FBXL12, FMOD, FN1, FNTA, FOLR1, FOS, FOSL2, FRMD4B, GAB2, GGA2, GJA1, GLIPR1,
GLS, GOLGA8A, GOLGA8H, GOLIM4, GPM6B, GPR161, GPR18, GUCY1A1, GULP1, HDAC9, HEPH, HLA-DPB1, HLA-DRB1, HMG20B, HOXB6, HOXC6, HPGD, HTR2B, ID4, IFI27, IFI6, IFIH1, IL32, INPP5F, IRF8,
ISG15, ISG20, ITGA4, ITGB7, KDM3A, KDM6A, KLF6, KLHL21, KLHL24, LAMP3, LAMP5, LBH, LGALS1, LIMS1, LPXN, LRRC8D, LY6E, LY75, MAFF, MAGEA3, MAGEH1, MAPK1, MAPK6, MBOAT7, MEST,
METRN, MFAP2, MFAP5, MICALL1, MMP11, MOAP1, MRPL17, MS4A12, MT1E, MX1, MXRA5, MYOF, NAA15, NAPA, NDNF, NDP, NFAT5, NFATC3, NFKBIE, NNMT, NPR3, NR1H2, NTS, NUP85, NUPR1,
NVL, OAS2, OFD1, OXA1L, P2RY14, P4HTM, PAPSS2, PCK2, PDCD4, PDLIM5, PEG3, PLAAT3, PLCE1, PLS3, PLSCR3, PLSCR4, POLG2, PON3, POSTN, PPFIBP1, PPFIBP2, PPP1R15A, PRAME, PRKACB, PROM1,
PRPF3, PTGER4, PTGS2, PTH2R, PUDP, PWP1, QPCT, RAMP1, RBX1, RELB, RHBDF1, RND3, RPL10, RRAS2, RRS1, RUFY3, RYR1, S100A10, SCGB1D2, SCGB2A1, SFRP1, SFRP4, SH3YL1, SLC20A1, SLC6A8,
SOSTDC1, SOX17, SPAG9, SPIB, SPINT2, SPON1, SSR3, STAP1, STK10, STX7, STXBP3, SWAP70, TCEAL9, TDO2, TFEC, TFF1, THBS1, THBS2, TIPARP, TMEM131, TMEM204, TMSB15A, TNNC1, TNNC2, TNNI2,
TNNT1, TP53I3, TPP1, TRIM22, TRIM37, TTN, TXNDC9, UBAP2, UBE2A, UVRAG, VCAN, VIM, WDR11, WT1, XAF1, ZBED5, ZBTB1, ZDHHC6, ZG16, ZNF532
